Set: Docetaxel (Trihydrate)_NCI-H596
Species: Homo sapiens
Database: Harmonizome dataset Tahoe Therapeutics Tahoe 100M Perturbation Atlas
Description: Docetaxel (Trihydrate) perturbation in NCI-H596 cell line (Tahoe Therapeutics)
Set type: drug perturbation
Association: gene-drug perturbation associations by differential expression of gene following drug perturbation
Measurement: gene expression by RNA-seq

Increased expression (100):
GOLGA4 STC1 LUC7L3 INHBA HSP90B1 RPS4X EIF3A OGA RPS16 SYT1 RPL13A PUM2 EIF1 TPM3 CANX DTNA HM13 HELZ FTL TIMP3 AUH VMP1 EXT1 MYOF RTN4
LDHA H1-0 PLOD2 CCNY ECPAS PTK2 TTC17 RHEB CTNNB1 TRIP12 ACTN4 YAP1 UBR5 RPL12 RPL23 PKM RPL35A RPL11 TPD52 NDRG1 RPL5 NPM1 EEF1G MAP4 NAP1L1
HSPA5 GAPDH USP3 SPAG9 DNAJC5 HSP90AB1 HIF1A FHIP1A KDM6A NCOA3 LOC112694756 MARCHF6 RBFOX2 PSMD14 ITCH EZR RPS19 RICTOR RPL37 SRRM2 GPRC5A FLNB MEF2A SRPK2 RERE
KMT2C TFG PGK1 ERC2 RBM39 TOP1 TXNRD1 NAMPT ACTG1 BHLHE40 MKLN1 TPT1 RPL9 EPS8 PDE10A ARID4B SLC2A3 DCBLD2 DST HERC4 SEMA3A RORA CCNL1 GFPT1 SOD2

Decreased expression (100):
- EGFR (epidermal growth factor receptor)
- PRKCA (protein kinase C alpha)
- ARID2 (AT-rich interaction domain 2)
- LPP (LIM domain containing preferred translocation partner in lipoma)
- RBPJ (recombination signal binding protein for immunoglobulin kappa J region)
- PITPNC1 (phosphatidylinositol transfer protein cytoplasmic 1)
- FNDC3B (fibronectin type III domain containing 3B)
- SLTM (SAFB like transcription modulator)
- ATP2B1 (ATPase plasma membrane Ca2+ transporting 1)
- CD55 (CD55 molecule (Cromer blood group))
- TMSB10 (thymosin beta 10)
- ITGA6 (integrin subunit alpha 6)
- LMO7 (LIM domain 7)
- GBE1 (1,4-alpha-glucan branching enzyme 1)
- NHSL1 (NHS like 1)
- ATP11A (ATPase phospholipid transporting 11A)
- THSD4 (thrombospondin type 1 domain containing 4)
- FN1 (fibronectin 1)
- KANSL1 (KAT8 regulatory NSL complex subunit 1)
- MACF1 (microtubule actin crosslinking factor 1)
- PATJ (PATJ crumbs cell polarity complex component)
- ASPH (aspartate beta-hydroxylase)
- PTMA (prothymosin alpha)
- ANKHD1 (ankyrin repeat and KH domain containing 1)
- TANC2 (tetratricopeptide repeat, ankyrin repeat and coiled-coil containing 2)
- TXNIP (thioredoxin interacting protein)
- ANKRD12 (ankyrin repeat domain 12)
- ASAP1 (ArfGAP with SH3 domain, ankyrin repeat and PH domain 1)
- MCL1 (MCL1 apoptosis regulator, BCL2 family member)
- IGF2 (insulin like growth factor 2)
- FTH1 (ferritin heavy chain 1)
- MMAB (metabolism of cobalamin associated B)
- IGF1R (insulin like growth factor 1 receptor)
- AKAP12 (A-kinase anchoring protein 12)
- MYO10 (myosin X)
- FOXP1 (forkhead box P1)
- OSMR (oncostatin M receptor)
- AGAP1 (ArfGAP with GTPase domain, ankyrin repeat and PH domain 1)
- PPFIBP1 (PPFIB scaffold protein 1)
- HNRNPA2B1 (heterogeneous nuclear ribonucleoprotein A2/B1)
- B2M (beta-2-microglobulin)
- UBAC2 (UBA domain containing 2)
- MYO1E (myosin IE)
- KTN1 (kinectin 1)
- ERRFI1 (ERBB receptor feedback inhibitor 1)
- RPL37A (ribosomal protein L37a)
- SMYD3 (SET and MYND domain containing 3)
- NFIA (nuclear factor I A)
- RAD51B (RAD51 paralog B)
- FMNL2 (formin like 2)
- ANXA2 (annexin A2)
- HMGA2 (high mobility group AT-hook 2)
- RPLP1 (ribosomal protein lateral stalk subunit P1)
- PABPC1 (poly(A) binding protein cytoplasmic 1)
- ATXN1 (ataxin 1)
- AP3B1 (adaptor related protein complex 3 subunit beta 1)
- PDE8A (phosphodiesterase 8A)
- MT2A (metallothionein 2A)
- SEC31A (SEC31 homolog A, COPII component)
- PTPN12 (protein tyrosine phosphatase non-receptor type 12)
- PPP6R3 (protein phosphatase 6 regulatory subunit 3)
- LRBA (LPS responsive beige-like anchor protein)
- SMAD3 (SMAD family member 3)
- PSD3 (pleckstrin and Sec7 domain containing 3)
- ZCCHC7 (zinc finger CCHC-type containing 7)
- MED13L (mediator complex subunit 13L)
- GPC6 (glypican 6)
- GNPDA1 (glucosamine-6-phosphate deaminase 1)
- ENO1 (enolase 1)
- TBC1D22A (TBC1 domain family member 22A)
- MAP4K4 (mitogen-activated protein kinase kinase kinase kinase 4)
- KCNMA1 (potassium calcium-activated channel subfamily M alpha 1)
- PTPRM (protein tyrosine phosphatase receptor type M)
- DOCK5 (dedicator of cytokinesis 5)
- PARD3 (par-3 family cell polarity regulator)
- RAB10 (RAB10, member RAS oncogene family)
- ANKRD11 (ankyrin repeat domain 11)
- CXCL8 (C-X-C motif chemokine ligand 8)
- EXOC6B (exocyst complex component 6B)
- VIM (vimentin)
- IMMP2L (inner mitochondrial membrane peptidase subunit 2)
- RPL34 (ribosomal protein L34)
- ARHGAP5 (Rho GTPase activating protein 5)
- KDM2A (lysine demethylase 2A)
- UBE2E2 (ubiquitin conjugating enzyme E2 E2)
- ROBO2 (roundabout guidance receptor 2)
- CD44 (CD44 molecule (IN blood group))
- HSP90AA1 (heat shock protein 90 alpha family class A member 1)
- RSF1 (remodeling and spacing factor 1)
- DSCAM (DS cell adhesion molecule)
- ELL2 (elongation factor for RNA polymerase II 2)
- RPS8 (ribosomal protein S8)
- KYNU (kynureninase)
- GSK3B (glycogen synthase kinase 3 beta)
- ERO1A (endoplasmic reticulum oxidoreductase 1 alpha)
- IGF2BP2 (insulin like growth factor 2 mRNA binding protein 2)
- PDE4D (phosphodiesterase 4D)
- JMJD1C (jumonji domain containing 1C)
- BASP1 (brain abundant membrane attached signal protein 1)
- TTC3 (tetratricopeptide repeat domain 3)
